Organism: Homo sapiens
Source: Harmonizome dataset Tahoe Therapeutics Tahoe 100M Perturbation Atlas
Set type: drug perturbation
Association: gene-drug perturbation associations by differential expression of gene following drug perturbation
Measurement: gene expression by RNA-seq

Increased expression (100):
FTL, HSP90AA1, RPL12, RPL23, NCEH1, DCBLD2, B2M, RPS3, RPS12, RPS19, RPL18, MACC1, NEBL, RPL37A, EPCAM, HLA-A, RPS6, MYO1E, LDHA, RACK1, LOC102724023, ARHGAP42, EIF1, STT3B, GOLGA4,
NPM1, YWHAZ, DSCAM, EGFR, AKAP12, LOC112694756, MYOF, FTH1, PCSK5, PCLO, ANKRD12, EDN1, RPS17, RPL11, PRRC2C, RPL36, NEDD4L, RPL26, MBNL1, WWC1, ATP5F1E, RPL17-C18orf32, TES, TOP2A, AKAP9,
CALM1, TNFRSF21, RPL31, TJP1, KDELR1, IFITM1, RPLP0, RPS26, HSPD1, TPI1, RPS5, AFDN, HSP90AB1, SAMD4A, TMF1, COX6C, SMAD2, VCL, GPHN, SOX9, TMSB4X, RPL9, RPS14, EIF5B, TGFA,
NIPBL, NACA, HIVEP2, CD55, CDC42BPA, ERO1A, SON, EIF4G2, CLDN4, ARHGAP5, ROMO1, SMAD3, ZBTB38, TGFBI, NFE2L2, PSMA7, IFITM3, RPLP1, TUBB4B, SLC25A3, TGFBR2, GPX4, CLTC, NAMPT, HNRNPU

Decreased expression (100):
- PTMA (prothymosin alpha)
- PABPC1 (poly(A) binding protein cytoplasmic 1)
- UBC (ubiquitin C)
- MAML2 (mastermind like transcriptional coactivator 2)
- SDK1 (sidekick cell adhesion molecule 1)
- KRT8 (keratin 8)
- TMEM123 (transmembrane protein 123)
- PKM (pyruvate kinase M1/2)
- ACTN4 (actinin alpha 4)
- RBM39 (RNA binding motif protein 39)
- CTNNB1 (catenin beta 1)
- AGAP1 (ArfGAP with GTPase domain, ankyrin repeat and PH domain 1)
- CTNNA2 (catenin alpha 2)
- GPRC5A (G protein-coupled receptor class C group 5 member A)
- IFRD1 (interferon related developmental regulator 1)
- P4HA1 (prolyl 4-hydroxylase subunit alpha 1)
- S100A6 (S100 calcium binding protein A6)
- ZMYND8 (zinc finger MYND-type containing 8)
- SRPK2 (SRSF protein kinase 2)
- TPM4 (tropomyosin 4)
- AHNAK (AHNAK nucleoprotein)
- CCND1 (cyclin D1)
- HSP90B1 (heat shock protein 90 beta family member 1)
- CBFA2T2 (CBFA2/RUNX1 partner transcriptional co-repressor 2)
- GTF2IRD1 (GTF2I repeat domain containing 1)
- CEMIP (cell migration inducing hyaluronidase 1)
- SETD5 (SET domain containing 5)
- PDIA3 (protein disulfide isomerase family A member 3)
- RAB1A (RAB1A, member RAS oncogene family)
- HNRNPA2B1 (heterogeneous nuclear ribonucleoprotein A2/B1)
- S100A10 (S100 calcium binding protein A10)
- RPS13 (ribosomal protein S13)
- MKLN1 (muskelin 1)
- CADPS (calcium dependent secretion activator)
- RPS27A (ribosomal protein S27a)
- ANO1 (anoctamin 1)
- FRMD5 (FERM domain containing 5)
- SDC4 (syndecan 4)
- TMSB10 (thymosin beta 10)
- GFPT1 (glutamine--fructose-6-phosphate transaminase 1)
- POLR2A (RNA polymerase II subunit A)
- ELF3 (E74 like ETS transcription factor 3)
- SQSTM1 (sequestosome 1)
- PERP (p53 apoptosis effector related to PMP22)
- RALY (RALY heterogeneous nuclear ribonucleoprotein)
- DLG1 (discs large MAGUK scaffold protein 1)
- CTSD (cathepsin D)
- MSI2 (musashi RNA binding protein 2)
- EIF4A2 (eukaryotic translation initiation factor 4A2)
- STAU1 (staufen double-stranded RNA binding protein 1)
- USP34 (ubiquitin specific peptidase 34)
- CCNL1 (cyclin L1)
- ZNF207 (zinc finger protein 207)
- DIDO1 (death inducer-obliterator 1)
- ANKRD11 (ankyrin repeat domain 11)
- OGA (O-GlcNAcase)
- ZFAND3 (zinc finger AN1-type containing 3)
- UBE2H (ubiquitin conjugating enzyme E2 H)
- ARHGAP12 (Rho GTPase activating protein 12)
- RHEB (Ras homolog, mTORC1 binding)
- MAP1LC3B (microtubule associated protein 1 light chain 3 beta)
- RIGI (RNA sensor RIG-I)
- CANX (calnexin)
- HSPA9 (heat shock protein family A (Hsp70) member 9)
- KDM3A (lysine demethylase 3A)
- CD2AP (CD2 associated protein)
- TRA2A (transformer 2 alpha homolog)
- ACTG1 (actin gamma 1)
- KCMF1 (potassium channel modulatory factor 1)
- CUX1 (cut like homeobox 1)
- UGCG (UDP-glucose ceramide glucosyltransferase)
- RBMX (RNA binding motif protein X-linked)
- NKD1 (NKD inhibitor of Wnt signaling pathway 1)
- ANKRD28 (ankyrin repeat domain 28)
- NCOR2 (nuclear receptor corepressor 2)
- ATP9A (ATPase phospholipid transporting 9A)
- GAPDH (glyceraldehyde-3-phosphate dehydrogenase)
- CHCHD2 (coiled-coil-helix-coiled-coil-helix domain containing 2)
- ZNFX1 (zinc finger NFX1-type containing 1)
- GLG1 (golgi glycoprotein 1)
- VOPP1 (VOPP1 WW domain binding protein)
- NCOA3 (nuclear receptor coactivator 3)
- PTK2 (protein tyrosine kinase 2)
- NUFIP2 (nuclear FMR1 interacting protein 2)
- USP3 (ubiquitin specific peptidase 3)
- GMDS (GDP-mannose 4,6-dehydratase)
- KMT2E (lysine methyltransferase 2E (inactive))
- SEMA3B (semaphorin 3B)
- H2AC6 (H2A clustered histone 6)
- UBE3C (ubiquitin protein ligase E3C)
- KDM5B (lysine demethylase 5B)
- MAP4 (microtubule associated protein 4)
- RAB6A (RAB6A, member RAS oncogene family)
- FUS (FUS DNA/RNA binding protein)
- MX2 (MX dynamin like GTPase 2)
- TPM3 (tropomyosin 3)
- TPT1 (tumor protein, translationally-controlled 1)
- MYH14 (myosin heavy chain 14)
- PARP14 (poly(ADP-ribose) polymerase family member 14)
- FXR1 (FMR1 autosomal homolog 1)

Set: 18β-Glycyrrhetinic acid_SW1417
18β-Glycyrrhetinic acid perturbation in SW1417 cell line (Tahoe Therapeutics)
